Organism: Homo sapiens
Source: Harmonizome dataset Carcinogenome Chemical Perturbation Carcinogenicity Signatures
Set type: small molecule perturbation
Association: gene-small molecule perturbation associations by differential expression of gene following small molecule perturbation
Measurement: gene expression by L1000 assay

Increased expression (6):
- SUV39H1 (SUV39H1 histone lysine methyltransferase)
- SCRN1 (secernin 1)
- PIK3C2B (phosphatidylinositol-4-phosphate 3-kinase catalytic subunit type 2 beta)
- RPL39L (ribosomal protein L39 like)
- INSIG1 (insulin induced gene 1)
- AGR2 (anterior gradient 2, protein disulphide isomerase family member)

Decreased expression (14):
- ATF5 (activating transcription factor 5)
- CYCS (cytochrome c, somatic)
- ACOT9 (acyl-CoA thioesterase 9)
- FASTKD5 (FASTK mitochondrial RNA regulator 5)
- C2CD5 (C2 calcium dependent domain containing 5)
- ADH5 (alcohol dehydrogenase 5 (class III), chi polypeptide)
- DNAJA3 (DnaJ heat shock protein family (Hsp40) member A3)
- DHRS7 (dehydrogenase/reductase 7)
- CREB1 (cAMP responsive element binding protein 1)
- ARID4B (AT-rich interaction domain 4B)
- BID (BH3 interacting domain death agonist)
- CD58 (CD58 molecule)
- MTERF3 (mitochondrial transcription termination factor 3)
- ETNK1 (ethanolamine kinase 1)

Gene set: CRCGN015_MCF10A.WT.HP_24H:H07
4-aminostilbene 100.39 um perturbation at 24 h in MCF10A.WT.HP (Carcinogenome)
